# BMS-387032

Organism: Homo sapiens
Source: Enrichr library LINCS L1000 Chem Pert Consensus Sigs
Set type: genes differentially expressed after treatment with a drug or compound
Resource: https://maayanlab.cloud/sigcom-lincs/#/Download

Up-regulated or higher (245):
A2M, ACADM, ACAT1, ACOT7, ACP5, ACTR2, ADCY7, ADIPOR1, ADK, AHCY, AIDA, AKR7A2, AKR7A3, ALCAM, ALDH18A1, ALDH1A3, ALDH3A2, ALDH5A1, ANKRD10, AP3S1, APEH, APLP2, ARB2A, ARL1, ARPC1B,
ARPP19, ATP6AP1, ATP6V0B, B4GALT6, BANK1, BCAP31, BCAT1, BECN1, BSG, CALD1, CALML4, CARS2, CCL20, CCN2, CCND1, CD1C, CD320, CD52, CD59, CETN2, CETN3, CFI, CHEK2, CHPF, CIB1,
CIB2, CKB, COG5, COG7, COL18A1, COL1A2, COL3A1, COL6A1, COL6A2, COL6A3, COMMD10, COTL1, COX17, COXFA4L2, CRYAB, CRYL1, CTNNAL1, CTSC, CTSZ, CTTN, CXCL14, CXCL5, CXCL8, CYB5A, CYBRD1,
CYCS, CYFIP1, DCTD, DCTPP1, DDOST, DLD, DNAJC10, DYNLT3, ECHS1, ECM1, EGR1, EIF1AY, EIF2S3, EIF5A, ENOSF1, EPCAM, ERO1A, EXOSC5, EXT2, F8, FABP5, FAR2, FHL1, FLNA, FOLR1,
FOS, FPR3, FSTL1, FYB1, FZD6, GALNT12, GCA, GDE1, GGT1, GHITM, GNG10, GPX3, GSAP, GUK1, GULP1, HADH, HEBP1, HIBCH, HIP1, HLA-DQA1, HLTF, HMGN5, HPRT1, HSD17B4, HSPD1,
IDH3A, IFITM1, IFITM2, IFITM3, IFT57, IGFBP2, IRF8, ISYNA1, ITPR3, KAT2B, LAGE3, LANCL1, LAPTM4B, LGALS3BP, LIG1, LMAN1, LPL, LRPAP1, LTA4H, LTB, LTBP3, LYPLA1, MAGEA3, MAGEA6, MAOA,
MAPK1, MCUR1, MDFIC, METRN, MLF1, MPHOSPH9, MYCBP, NDUFA10, NGRN, NME1, NME5, NOLC1, NPDC1, NRCAM, NTS, OGFOD3, OVGP1, P3H2, P4HB, P4HTM, PAM, PAPSS1, PARM1, PCSK6, PFKL,
PIGG, PLS1, PLS3, PLVAP, PODXL, PPA1, PPT1, PRAME, PRDX3, PRKACB, PRR7, PXMP2, QDPR, RAB11FIP1, RAMP1, RARRES2, RBP1, REEP5, REG1A, RER1, RGS10, RPIA, RPL26L1, RPS4Y1, S100A2,
SCG2, SCG5, SCP2, SDC2, SDF4, SDHAF3, SEL1L3, SERPINE2, SERPING1, SH3YL1, SLC39A6, SLC4A4, SNX10, SORD, SPARC, SPINT1, SPINT2, SSR1, SSR3, ST14, SYNGR2, TCTN1, TCTN3, TFDP1, TFPI2,
TGFA, THY1, TMC6, TMED3, TMEM158, TMEM230, TMEM45A, TMEM47, TMEM50B, TOMM34, TPD52, TPGS2, TSPAN1, TSPAN3, TSPAN7, TUSC3, TXNL4A, UROS, VBP1, VWA8

Down-regulated or lower (248):
ABCF3, ABL1, ACBD3, ADM, ADNP, ADRB2, AHNAK, AMIGO2, ARHGEF3, ARID4B, ARID5B, ARL4A, ARMCX1, ASXL2, ATG14, ATP1B1, AURKA, AUTS2, AVPI1, AZGP1, BAG5, BAMBI, BASP1, BIK, BLCAP,
BTG1, BTG2, CBR3, CCNA2, CCNB2, CCNF, CCNG2, CDC20, CDC25A, CDC25B, CDC42EP4, CDCA4, CDCA8, CDK17, CDK7, CDKN1A, CDKN1B, CDKN2AIP, CDS2, CEBPB, CEBPD, CHST2, CITED2, CKS2, CLK4,
CNOT4, COIL, CREBBP, CRK, CTCF, DAAM1, DDIT3, DDIT4, DEPP1, DKK1, DNAJA1, DNAJB1, DUSP4, DUSP5, DUSP6, DYRK1A, EFNA1, ELF1, FASTKD5, FBL, FBXO34, FEM1B, FOSL2, FOXO1, FOXO3,
FZD7, GADD45B, GAS1, GCH1, GLRX, GNE, GPATCH8, GSPT2, GTPBP8, HECA, HERPUD1, HMGB2, HMGCR, HMGCS1, HNRNPA1, HOXA5, HSPA2, IDI1, IER5, IMP3, INSIG1, IRS2, IST1, JADE2, JARID2,
JCHAIN, JMJD6, JUNB, JUND, KANSL2, KAT6A, KBTBD2, KDM3A, KEAP1, KLF2, KLK5, KRT14, KRT15, LDLR, LMNA, LPIN1, MAFB, MAPK6, MARCKS, MARCKSL1, MAT2A, MCL1, MED13, MED17, MEPCE,
METTL18, MID1IP1, MKNK2, MRFAP1L1, MSMO1, MYC, NAV2, NDC80, NDEL1, NET1, NFIL3, NFKBIA, NGDN, NKX3-1, NOTCH2NLA, NRIP1, NRN1, NUP50, NUP62, NXN, NXT1, OSR2, PANK2, PATZ1, PEG10,
PHF3, PIGC, PLAAT4, PLAGL2, PLIN2, PLK1, PLK2, PNRC1, POU2AF1, PPFIBP2, PPM1D, PPP1R12A, PPP2R2A, PRUNE1, RAB9A, RANBP6, RAP2B, RAPGEF2, RBM15, RBM5, RBM7, RGS2, RHOB, RIN2, RLF,
RNF111, RNF139, RNF19B, RNF38, RPP38, RRAGC, RRAS2, RREB1, RSBN1, RSRC2, RYBP, S100A8, SAP30, SASH1, SCAF8, SCAND1, SCGB2A2, SERPINB5, SERTAD3, SESN1, SETD5, SGK1, SIK1, SIRT1, SLC19A2,
SLC25A44, SLC30A1, SLC38A2, SLC61A1, SMAD1, SMAD7, SOX4, SOX9, SUV39H1, TAF5, TBL1X, TBX3, TFAP2C, TGFBR3, TGIF1, TIMM9, TIPARP, TLE1, TLE4, TMX4, TOB1, TOB2, TRIM29, TRIM32, TSC22D2,
TSC22D3, TSPYL5, TUFT1, TXLNA, UAP1, USP1, VEZF1, WDR6, WEE1, WIPF2, XBP1, YY1AP1, ZBED5, ZBTB16, ZC3H4, ZCCHC2, ZFAND5, ZFP36, ZFP36L1, ZFP36L2, ZHX2, ZNF217, ZNF281
